Gene set: BRD-K03188480
Species: Homo sapiens
Database: Harmonizome dataset LINCS L1000 CMAP Chemical Perturbation Consensus Signatures
Set type: small molecule perturbation
Association: gene-small molecule associations by differential expression of gene following small molecule perturbation
Measurement: gene expression by L1000 assay

Increased expression (59):
- PSME1 (proteasome activator subunit 1)
- CCL15 (C-C motif chemokine ligand 15)
- CASP2 (caspase 2)
- SLC25A14 (solute carrier family 25 member 14)
- TSPAN14 (tetraspanin 14)
- MDM2 (MDM2 proto-oncogene)
- RBBP5 (RB binding protein 5, histone lysine methyltransferase complex subunit)
- CDC25B (cell division cycle 25B)
- TINAGL1 (tubulointerstitial nephritis antigen like 1)
- GGTLC2 (gamma-glutamyltransferase light chain 2)
- PPP3R1 (protein phosphatase 3 regulatory subunit B, alpha)
- COLQ (collagen like tail subunit of asymmetric acetylcholinesterase)
- TAT (tyrosine aminotransferase)
- C4BPA (complement component 4 binding protein alpha)
- ACVR2B-AS1 (ACVR2B antisense RNA 1)
- PDPK1 (3-phosphoinositide dependent protein kinase 1)
- GABRR2 (gamma-aminobutyric acid type A receptor subunit rho2)
- CFI (complement factor I)
- KPNA6 (karyopherin subunit alpha 6)
- ZNF783 (zinc finger protein 783)
- EFR3B (EFR3 homolog B)
- CSRP1 (cysteine and glycine rich protein 1)
- SERPINA4 (serpin family A member 4)
- ENTREP1 (endosomal transmembrane epsin interactor 1)
- HNRNPL (heterogeneous nuclear ribonucleoprotein L)
- ADAMTS13 (ADAM metallopeptidase with thrombospondin type 1 motif 13)
- MT1X (metallothionein 1X)
- MTHFSD (methenyltetrahydrofolate synthetase domain containing)
- STAT3 (signal transducer and activator of transcription 3)
- KRT38 (keratin 38)
- HABP2 (hyaluronan binding protein 2)
- VEGFB (vascular endothelial growth factor B)
- ADAMTS6 (ADAM metallopeptidase with thrombospondin type 1 motif 6)
- ST3GAL1 (ST3 beta-galactoside alpha-2,3-sialyltransferase 1)
- LINC00474 (long independently transcribed non-coding RNA 474)
- SERPINA7 (serpin family A member 7)
- SAA4 (serum amyloid A4, constitutive)
- GON4L (gon-4 like)
- VPS35 (VPS35 retromer complex component)
- TRIM5 (tripartite motif containing 5)
- TUFM (Tu translation elongation factor, mitochondrial)
- TFDP3 (transcription factor Dp family member 3)
- GPR143 (G protein-coupled receptor 143)
- ITIH4 (inter-alpha-trypsin inhibitor heavy chain 4)
- RGSL1 (regulator of G protein signaling like 1)
- CHST10 (carbohydrate sulfotransferase 10)
- VTCN1 (V-set domain containing T cell activation inhibitor 1)
- CADM3-AS1 (CADM3 antisense RNA 1)
- ELN (elastin)
- SPP2 (secreted phosphoprotein 2)
- SFT2D2 (SFT2 domain containing 2)
- POGLUT1 (protein O-glucosyltransferase 1)
- BCL2 (BCL2 apoptosis regulator)
- METTL13 (methyltransferase 13, eEF1A N-terminus and K55)
- ATP6V0E1 (ATPase H+ transporting V0 subunit e1)
- PPP1R1A (protein phosphatase 1 regulatory inhibitor subunit 1A)
- DHTKD1 (dehydrogenase E1 and transketolase domain containing 1)
- IFNA17 (interferon alpha 17)
- MYOZ3 (myozenin 3)

Decreased expression (82):
MAP7, GUCY2C, PAN2, XIC, HNF4G, ANKRD40CL, MYO1A, CAPN5, MEP1A, PTGER2, SLC18A1, CDH17, POF1B, USH1C, SI, UGT2B17, YBX2, SMPDL3A, ICAM1, ACOXL, LRRC19, PGAP4, GPA33, RIMBP2, HOXB9,
CDC20, CDK3, KCNV1, NAT2, ATOH1, HHLA2, LDHAL6B, FUT3, NAALADL1, MTSS1, RNF32, CRYBA2, BPESC1, CDX2, ARHGAP6, LRRFIP2, PNLIPRP2, CLIC4, DDC, CLDN15, SGPP1, SPOCK3, CCDC68, SLC25A21, ZG16,
DEFA5, TRMT44, TUBAL3, TOB1, PCDHA2, KBTBD11, STON1, SEMA4G, ACE2, CSRNP3, MUC2, CD1D, HEPH, MYO1D, SLC2A5, GUCA1A, PHF7, SLC26A3, GSTM2, IL5, CHGA, EPS8L3, RAB27B, CYSLTR2, EPHB2,
HSD17B3, GFM1, KLF4, FEZF2, SLC25A31, IFNA1, NUMB
